Sodium Salicylate_SHP-77
Homo sapiens, Harmonizome dataset Tahoe Therapeutics Tahoe 100M Perturbation Atlas

Sodium Salicylate perturbation in SHP-77 cell line (Tahoe Therapeutics)

Set type: drug perturbation
Association: gene-drug perturbation associations by differential expression of gene following drug perturbation
Measurement: gene expression by RNA-seq

Increased expression (100):
- VGF (VGF nerve growth factor inducible)
- MCL1 (MCL1 apoptosis regulator, BCL2 family member)
- PDE10A (phosphodiesterase 10A)
- SNAP25 (synaptosome associated protein 25)
- HSP90AA1 (heat shock protein 90 alpha family class A member 1)
- INHBA (inhibin subunit beta A)
- MYH9 (myosin heavy chain 9)
- STC1 (stanniocalcin 1)
- HSP90B1 (heat shock protein 90 beta family member 1)
- GBE1 (1,4-alpha-glucan branching enzyme 1)
- NR3C1 (nuclear receptor subfamily 3 group C member 1)
- CPE (carboxypeptidase E)
- CAMK1D (calcium/calmodulin dependent protein kinase ID)
- PABPC1 (poly(A) binding protein cytoplasmic 1)
- LCOR (ligand dependent nuclear receptor corepressor)
- DSCAM (DS cell adhesion molecule)
- NDRG1 (N-myc downstream regulated 1)
- DGKD (diacylglycerol kinase delta)
- PRKDC (protein kinase, DNA-activated, catalytic subunit)
- ASH1L (ASH1 like histone lysine methyltransferase)
- HUWE1 (HECT, UBA and WWE domain containing E3 ubiquitin protein ligase 1)
- ERRFI1 (ERBB receptor feedback inhibitor 1)
- CHGB (chromogranin B)
- SMOC1 (SPARC related modular calcium binding 1)
- HIVEP2 (HIVEP zinc finger 2)
- ZFHX3 (zinc finger homeobox 3)
- MAP1B (microtubule associated protein 1B)
- VEGFA (vascular endothelial growth factor A)
- HSP90AB1 (heat shock protein 90 alpha family class B member 1)
- ENO1 (enolase 1)
- MATR3 (matrin 3)
- EGR1 (early growth response 1)
- ZSWIM6 (zinc finger SWIM-type containing 6)
- EEF2 (eukaryotic translation elongation factor 2)
- HOMER1 (homer scaffold protein 1)
- ASPH (aspartate beta-hydroxylase)
- TOP1 (DNA topoisomerase I)
- P4HB (prolyl 4-hydroxylase subunit beta)
- FOS (Fos proto-oncogene, AP-1 transcription factor subunit)
- PCSK1 (proprotein convertase subtilisin/kexin type 1)
- SIK3 (SIK family kinase 3)
- ACTG1 (actin gamma 1)
- TENT5A (terminal nucleotidyltransferase 5A)
- POTEF (POTE ankyrin domain family member F)
- FAM13A (family with sequence similarity 13 member A)
- RABGEF1 (RAB guanine nucleotide exchange factor 1)
- TTC19 (tetratricopeptide repeat domain 19)
- KDM2A (lysine demethylase 2A)
- PKM (pyruvate kinase M1/2)
- SLC38A2 (solute carrier family 38 member 2)
- EYA2 (EYA transcriptional coactivator and phosphatase 2)
- NIPBL (NIPBL cohesin loading factor)
- HNRNPU (heterogeneous nuclear ribonucleoprotein U)
- NBEA (neurobeachin)
- SLC4A7 (solute carrier family 4 member 7)
- PCM1 (pericentriolar material 1)
- ATF6 (activating transcription factor 6)
- SETD5 (SET domain containing 5)
- BNIP3L (BCL2 interacting protein 3 like)
- ZCCHC7 (zinc finger CCHC-type containing 7)
- FNDC3A (fibronectin type III domain containing 3A)
- PSME4 (proteasome activator subunit 4)
- PELI2 (pellino E3 ubiquitin protein ligase family member 2)
- DOCK5 (dedicator of cytokinesis 5)
- NANOS1 (nanos C2HC-type zinc finger 1)
- UBR5 (ubiquitin protein ligase E3 component n-recognin 5)
- NUFIP2 (nuclear FMR1 interacting protein 2)
- AHR (aryl hydrocarbon receptor)
- SIK2 (salt inducible kinase 2)
- TPM4 (tropomyosin 4)
- HSPA8 (heat shock protein family A (Hsp70) member 8)
- GOLGB1 (golgin B1)
- LOC112694756 (uncharaterized LOC112694756)
- APLP2 (amyloid beta precursor like protein 2)
- SEPTIN9 (septin 9)
- MKLN1 (muskelin 1)
- MDGA2 (MAM domain containing glycosylphosphatidylinositol anchor 2)
- ANKRD17 (ankyrin repeat domain 17)
- SETX (senataxin)
- EXT1 (exostosin glycosyltransferase 1)
- CLTC (clathrin heavy chain)
- LPP (LIM domain containing preferred translocation partner in lipoma)
- EZR (ezrin)
- TSPYL2 (TSPY like 2)
- MCTP1 (multiple C2 and transmembrane domain containing 1)
- SUPT16H (SPT16 homolog, facilitates chromatin remodeling subunit)
- CNKSR3 (CNKSR family member 3)
- ATP2B1 (ATPase plasma membrane Ca2+ transporting 1)
- ADAM17 (ADAM metallopeptidase domain 17)
- SEPTIN7 (septin 7)
- CUL3 (cullin 3)
- SGIP1 (SH3GL interacting endocytic adaptor 1)
- HSPD1 (heat shock protein family D (Hsp60) member 1)
- EP400 (E1A binding protein p400)
- PICALM (phosphatidylinositol binding clathrin assembly protein)
- RB1CC1 (RB1 inducible coiled-coil 1)
- DYNC1H1 (dynein cytoplasmic 1 heavy chain 1)
- FBXO11 (F-box protein 11)
- DNAJC5 (DnaJ heat shock protein family (Hsp40) member C5)
- YWHAZ (tyrosine 3-monooxygenase/tryptophan 5-monooxygenase activation protein zeta)

Decreased expression (100):
- GPC5 (glypican 5)
- NKAIN2 (sodium/potassium transporting ATPase interacting 2)
- SNTG1 (syntrophin gamma 1)
- NALF1 (NALCN channel auxiliary factor 1)
- NRG1 (neuregulin 1)
- MT2A (metallothionein 2A)
- KCND2 (potassium voltage-gated channel subfamily D member 2)
- IFI6 (interferon alpha inducible protein 6)
- KCNB2 (potassium voltage-gated channel subfamily B member 2)
- TENM1 (teneurin transmembrane protein 1)
- NCKAP5 (NCK associated protein 5)
- RPS21 (ribosomal protein S21)
- SMYD3 (SET and MYND domain containing 3)
- PITPNM2 (phosphatidylinositol transfer protein membrane associated 2)
- SYT1 (synaptotagmin 1)
- PDE4B (phosphodiesterase 4B)
- SASH1 (SAM and SH3 domain containing 1)
- NCAM1 (neural cell adhesion molecule 1)
- ZBTB7C (zinc finger and BTB domain containing 7C)
- PARP14 (poly(ADP-ribose) polymerase family member 14)
- EXOC4 (exocyst complex component 4)
- SLC35F4 (solute carrier family 35 member F4)
- NOVA1 (NOVA alternative splicing regulator 1)
- KIAA0825 (KIAA0825)
- UQCRB (ubiquinol-cytochrome c reductase binding protein)
- RPTOR (regulatory associated protein of MTOR complex 1)
- AKAP12 (A-kinase anchoring protein 12)
- ADGRL2 (adhesion G protein-coupled receptor L2)
- NLGN1 (neuroligin 1)
- CACNA1D (calcium voltage-gated channel subunit alpha1 D)
- TSHZ2 (teashirt zinc finger homeobox 2)
- RNF213 (ring finger protein 213)
- STAU2 (staufen double-stranded RNA binding protein 2)
- ZNF804A (zinc finger protein 804A)
- CADM1 (cell adhesion molecule 1)
- RIGI (RNA sensor RIG-I)
- PCDH9 (protocadherin 9)
- RPL26 (ribosomal protein L26)
- GRIK1 (glutamate ionotropic receptor kainate type subunit 1)
- PTCHD4 (patched domain containing 4)
- ARB2A (ARB2 cotranscriptional regulator A)
- RPS3 (ribosomal protein S3)
- RIT2 (Ras like without CAAX 2)
- TPT1 (tumor protein, translationally-controlled 1)
- FAAH2 (fatty acid amide hydrolase 2)
- ISG15 (ISG15 ubiquitin like modifier)
- POU6F2 (POU class 6 homeobox 2)
- PDCD10 (programmed cell death 10)
- MMP26 (matrix metallopeptidase 26)
- FTL (ferritin light chain)
- TMSB10 (thymosin beta 10)
- RIMS2 (regulating synaptic membrane exocytosis 2)
- RSRC1 (arginine and serine rich coiled-coil 1)
- DGKB (diacylglycerol kinase beta)
- RPL36AL (ribosomal protein L36a like)
- SLF1 (SMC5/6 complex localization factor 1)
- PITPNC1 (phosphatidylinositol transfer protein cytoplasmic 1)
- AKR1C2 (aldo-keto reductase family 1 member C2)
- STAT1 (signal transducer and activator of transcription 1)
- GNAS (GNAS complex locus)
- RALYL (RALY RNA binding protein like)
- PEX5L (peroxisomal biogenesis factor 5 like)
- WSB1 (WD repeat and SOCS box containing 1)
- SLC7A2 (solute carrier family 7 member 2)
- COXFA4 (cytochrome c oxidase associated subunit FA4)
- EML6 (EMAP like 6)
- VOPP1 (VOPP1 WW domain binding protein)
- CACNA2D1 (calcium voltage-gated channel auxiliary subunit alpha2delta 1)
- RPS12 (ribosomal protein S12)
- RPL19 (ribosomal protein L19)
- PRRC2C (proline rich coiled-coil 2C)
- NHS (NHS actin remodeling regulator)
- AGBL4 (AGBL carboxypeptidase 4)
- S100A6 (S100 calcium binding protein A6)
- DNAH5 (dynein axonemal heavy chain 5)
- CALCA (calcitonin related polypeptide alpha)
- VPS41 (VPS41 subunit of HOPS complex)
- ZFAND6 (zinc finger AN1-type containing 6)
- SSB (small RNA binding exonuclease protection factor La)
- RAD51B (RAD51 paralog B)
- HINT1 (histidine triad nucleotide binding protein 1)
- DDX5 (DEAD-box helicase 5)
- EPN2 (epsin 2)
- RPL37 (ribosomal protein L37)
- WWOX (WW domain containing oxidoreductase)
- MT1X (metallothionein 1X)
- CDK12 (cyclin dependent kinase 12)
- PHF21A (PHD finger protein 21A)
- FBXL17 (F-box and leucine rich repeat protein 17)
- UBE2D2 (ubiquitin conjugating enzyme E2 D2)
- PTPRN2 (protein tyrosine phosphatase receptor type N2)
- KHDRBS2 (KH RNA binding domain containing, signal transduction associated 2)
- PTBP2 (polypyrimidine tract binding protein 2)
- KCNMB3 (potassium calcium-activated channel subfamily M regulatory beta subunit 3)
- STX16 (syntaxin 16)
- SON (SON DNA and RNA binding protein)
- DDX18 (DEAD-box helicase 18)
- FER (FER tyrosine kinase)
- POU2F1 (POU class 2 homeobox 1)
- NACA (nascent polypeptide associated complex subunit alpha)
